# EWSR1_KD_GDS4962_466_human_Ewing sarcoma and prostate cancer

Organism: Homo sapiens
Source: Harmonizome dataset GEO Signatures of Differentially Expressed Genes for Gene Perturbations
Set type: gene perturbation
Association: gene-gene associations by differential expression of gene A following perturbation of gene B
Measurement: gene expression by microarray

Increased expression (223):
ACOX2, ADGRL2, ADRB2, ALDH1A3, AMBN, ANGPT1, ANKRD13C-DT, APBB1, APH1B, ARHGAP29, ARSJ, ATF6B, ATP5PD, AVL9, BACH2, BBOF1, BBOX1, BMP5, BRWD1, CA12, CALCOCO1, CALCRL, CAPN3, CAPZA2, CCNG2,
CD40, CEPT1, CHST2, CILP, CLIP3, COL1A2, COL6A3, COPZ2, CRABP1, CRABP2, CRELD1, CTSO, CXCL12, CXCL14, CYP1B1, DACH1, DACT1, DCN, DDIT4, DHX29, DIP2C, DKK1, DPYD, DTNB, DUSP26,
DUSP5, DYRK1A, EHD3, EIF4EBP1, EMD, EML2, ENC1, EYA1, F2RL1, FAM114A1, FAM13B, FAR2, FBXO9, FILIP1L, FLRT1, GAS2, GEM, GIT2, GOLM1, GPC4, GPN2, GPNMB, GPR137, GPT, GSDME,
H2AC6, H2BC14, H2BC21, H3C6, HERC1, HMGCL, HNRNPA0, HOXC11, HPGD, IBSP, IFRD1, IGFBP5, IGFBP7, IL23A, IL33, ING1, INHBE, IRS2, ITGA4, KCNMB4, KDR, KIN, KRT10, LARP6, LGALS3,
LINC01278, LMCD1, LOX, LRP10, LRP12, LRRC17, LSM14B, MAP2, MED18, MED25, MEF2C, MFAP4, MGP, MICAL1, MPP2, MPZL1, MRPL44, MRPS18C, MUTYH, MXD4, MYLK, MYO1C, NBL1, NID2, NR3C1,
NUBPL, NUPR1, NXPH4, OGFOD3, OLFML2A, OPTN, ORAI3, P4HA2, PAIP1, PAK2, PAMR1, PCK2, PCTP, PDGFRA, PDGFRL, PDLIM1, PDZD2, PELI2, PHLDA1, PIK3R2, PLAU, PLCB4, PLK2, PLXNB2, PNRC1,
PPP1R3C, PPP2R3A, PRPH, PRX, PTGER1, PTGFR, PTX3, RABEP2, RELA, RFTN1, RFX7, RGS16, RGS20, RIN2, RNASE4, RNF2, RPL24, RPN2, RPS6KA5, RTN1, RTN2, RXYLT1, SAMD4A, SAT1, SELENBP1,
SELENOP, SLAMF1, SLC13A3, SLC14A1, SMOX, SNAI2, SNED1, SOSTDC1, SOX9, SP2, SPARCL1, SPATA20, SPOCK1, SPRY1, SPRY2, SRGAP3, STC1, STEAP1B, STK11, STON1, SYNE3, SYT1, TASP1, TDO2, TENT5C,
TFAP2B, TG, TGFB1I1, TGFBI, TGFBR3, THSD7A, TMEM100, TMEM121, TMEM45A, TP53I3, TRAPPC6A, TRIL, TTC38, TYRP1, UBE2L6, VCAM1, VCAN, VLDLR, VPREB3, WIPI1, ZFHX4, ZIC1, ZNF804A

Decreased expression (254):
AQP1, DAB1, MYBL1, DEDD, BRCA1, NPIPB3, NUDT15, RFC3, KMO, PKP1, SMARCB1, RTN3, OSTF1, CCDC86, CDC6, PRRG1, WDR76, UBE2D3, TRPV1, GAD1, SCAND1, POLR3K, EP300, LINC03124, FRZB,
DNAJC22, E2F8, XPO4, PLK4, KIT, USP27X, OAZ3, FEN1, GINS2, STX1A, NOTCH4, EPHB2, PCLO, RFC5, RASA3, RARS1, ARHGAP11A, COMMD9, DDX11, RECQL4, MCM5, PCDH8, GINS1, CENPI, WDHD1,
RERE, ANKRD36, F11R, AEN, CNR2, MELK, AQP6, PPIL2, CACNB1, MYBL2, PPP1R1A, SLC27A3, CAPG, SLC5A6, PLXNB1, SYT17, E2F1, HLA-DMA, TSEN34, HPCA, RAD51AP1, GALR3, KDM4D, MCM10, GINS4,
LMOD1, POLQ, LIF, PPAN, CELSR3, TUT1, LOC101929073, PDIA5, ARSA, DMD, SPN, CDCA3, IGHG1, CCND1, IQCH, PCSK5, SRGN, CYP3A7, CH25H, MAPK8IP2, CACNG4, PCDH9, EHBP1, TM9SF4, RBM10,
FAU, RRM2, DKK2, ADGRG1, C7, SHCBP1, STK24, RNF44, BID, SDF2, LDAF1, AUNIP, IRF2BP1, NCAPH, SCD5, IL27RA, TRAF1, GMPR, GDF5, PRKCSH, POLE2, NPR3, POLE, LECT2, GRM1,
PDCD6IP, UPK3B, SLC29A1, BLM, ACADS, MLPH, ARID5A, TLE6, PRRX1, MPPED1, DGKG, SPHK2, MVB12B, DCTPP1, SNRK, SPTLC1, SPC25, HSFX2, RBL1, MAPK8IP3, CDC45, ARHGAP19, RIBC2, CSPG5, MCM3,
CYP2W1, CPEB3, POLA1, CPQ, ARHGAP25, H3C7, CDCA8, LDB3, CEACAM1, ZMAT4, JMJD7, GINS3, ZFYVE9, ERCC2, CNPY4, ORC6, KLHDC3, ARSB, PUS1, IFRD2, ATAD2, THBS1, CCDC71, SKIC2, DNA2,
BRCA2, ZDHHC8BP, ZFHX2, NEIL3, TNS4, SIPA1L3, NDUFAF1, LONRF3, FBLN2, XPA, SUPT20H, SUV39H2, FDXR, CENPN, BRIP1, NDUFA2, GNG7, KCNAB2, CDC25A, ZNF155, APOA1, COX4I1, PHF8, DCLRE1B, MKI67,
CENPM, DYSF, APLP1, RAD54L, CHAF1B, PRSS22, EXO1, POLA2, MCM4, PCDHA2, MMP11, RNFT2, ORC1, FLI1, PDCD1LG2, CXCR4, STRA6, WNT6, HELLS, ERCC6L, CTSV, DTL, SYNGR4, KCNQ3, PPARG,
ASF1B, YME1L1, MCM2, PDSS1, DHX58, PHLDB1, ZWINT, KLC1, TRIP13, DCBLD2, GPATCH2L, PKMYT1, PINLYP, AKAP12, PLPPR3, NELL1, NPY1R, HKDC1, PRKAR1B, ZNF324, MXD3, CLDN1, PRDX2, CHAF1A, ANAPC13,
SEC31B, KRTAP5-8, PADI2, AGMAT

Study: GDS4962
Link: http://www.ncbi.nlm.nih.gov/geo/query/acc.cgi?acc=GDS4962
